Gene list: CPC014 SKB 24H-gr-237-10.0
Species: Homo sapiens
Database: Enrichr library LINCS L1000 Chem Pert
Set type: genes differentially expressed after treatment with a drug or compound
Resource: https://clue.io/

Up-regulated or higher (36):
- AAGAB (alpha and gamma adaptin binding protein)
- ADAM20 (ADAM metallopeptidase domain 20)
- ALDOB (aldolase, fructose-bisphosphate B)
- ASB4 (ankyrin repeat and SOCS box containing 4)
- ATP11B (ATPase phospholipid transporting 11B (putative))
- ATP2A3 (ATPase sarcoplasmic/endoplasmic reticulum Ca2+ transporting 3)
- BUB1 (BUB1 mitotic checkpoint serine/threonine kinase)
- C5 (complement C5)
- CCHCR1 (coiled-coil alpha-helical rod protein 1)
- CCNE2 (cyclin E2)
- CDK1 (cyclin dependent kinase 1)
- CDK10 (cyclin dependent kinase 10)
- CHEK2 (checkpoint kinase 2)
- COPS7A (COP9 signalosome subunit 7A)
- CROCC (ciliary rootlet coiled-coil, rootletin)
- CTTN (cortactin)
- CYLD (CYLD lysine 63 deubiquitinase)
- CYP2R1 (cytochrome P450 family 2 subfamily R member 1)
- DPF2 (double PHD fingers 2)
- ECEL1 (endothelin converting enzyme like 1)
- EPN2 (epsin 2)
- EZH1 (enhancer of zeste 1 polycomb repressive complex 2 subunit)
- FDFT1 (farnesyl-diphosphate farnesyltransferase 1)
- FSCN1 (fascin actin-bundling protein 1)
- FZR1 (fizzy and cell division cycle 20 related 1)
- GTF3C1 (general transcription factor IIIC subunit 1)
- GUF1 (GTP binding elongation factor GUF1)
- KLHL21 (kelch like family member 21)
- NPC1 (NPC intracellular cholesterol transporter 1)
- PPP1R14B (protein phosphatase 1 regulatory inhibitor subunit 14B)
- PPP2R5D (protein phosphatase 2 regulatory subunit B'delta)
- PTGES (prostaglandin E synthase)
- STXBP2 (syntaxin binding protein 2)
- THAP11 (THAP domain containing 11)
- TMEM165 (transmembrane protein 165)
- ZNF132 (zinc finger protein 132)

Down-regulated or lower (40):
- ATP9A (ATPase phospholipid transporting 9A)
- STAT5B (signal transducer and activator of transcription 5B)
- ADAM17 (ADAM metallopeptidase domain 17)
- ACAA2 (acetyl-CoA acyltransferase 2)
- COIL (coilin)
- HTR3A (5-hydroxytryptamine receptor 3A)
- COPZ1 (coat protein complex I subunit zeta 1)
- ART3 (ADP-ribosyltransferase 3 (inactive))
- ABI2 (abl interactor 2)
- EPS15 (epidermal growth factor receptor pathway substrate 15)
- ATP8B2 (ATPase phospholipid transporting 8B2)
- CGREF1 (cell growth regulator with EF-hand domain 1)
- CDC14B (cell division cycle 14B)
- IPO7 (importin 7)
- CLEC4A (C-type lectin domain family 4 member A)
- DRD1 (dopamine receptor D1)
- CCKBR (cholecystokinin B receptor)
- PAGR1 (PAXIP1 associated glutamate rich protein 1)
- BAD (BCL2 associated agonist of cell death)
- NUMA1 (nuclear mitotic apparatus protein 1)
- GOSR1 (golgi SNAP receptor complex member 1)
- MCFD2 (multiple coagulation factor deficiency 2, ER cargo receptor complex subunit)
- GDPD5 (glycerophosphodiester phosphodiesterase domain containing 5)
- GEMIN4 (gem nuclear organelle associated protein 4)
- POP4 (POP4 ribonuclease P/MRP subunit)
- TESK1 (testis associated actin remodelling kinase 1)
- FGFR1 (fibroblast growth factor receptor 1)
- HTR2C (5-hydroxytryptamine receptor 2C)
- ALDOA (aldolase, fructose-bisphosphate A)
- CD68 (CD68 molecule)
- CD55 (CD55 molecule (Cromer blood group))
- DCAF11 (DDB1 and CUL4 associated factor 11)
- ATP6V0A1 (ATPase H+ transporting V0 subunit a1)
- CD6 (CD6 molecule)
- CLEC1B (C-type lectin domain family 1 member B)
- LOC100505650
- CLN5 (CLN5 lysosomal BMP synthase)
- ASB8 (ankyrin repeat and SOCS box containing 8)
- DENR (density regulated re-initiation and release factor)
- PPP2R5B (protein phosphatase 2 regulatory subunit B'beta)
